Organism: Homo sapiens
Source: Enrichr library RNAseq Automatic GEO Signatures Human
Set type: genes differentially expressed between conditions of a GEO RNA-seq study

Up-regulated or higher (250):
ABCA7, ABCD4, ABHD14B, ABTB1, AC004057.1, ACR, ADAMTS10, ADGRL1, ADM, ADORA2A, AGAP3, AHRR, AMY2B, ANGEL1, ANGPTL2, AP1G2, AQP1, ARL17A, ARRDC2, ASS1, ATG16L2, ATP5MC2, B3GALT4, BACC1, BBC3,
BBLN, BCAM, BEX2, BSCL2, C12orf60, C1orf21, C1QTNF1, C1QTNF5, C2CD4B, CACFD1, CCL4, CCM2L, CCNB1IP1, CD40, CD74, CDH22, CDRT4, CELSR2, CEMIP, CHPF, CLDN10, CLDN15, CLIP3, CLK3, CMKLR1,
COL1A1, COL23A1, COL6A2, CORO6, CPAMD8, CPXM1, CRTAC1, CSF1, CTSF, CX3CL1, CXCL16, CXXC5, CYP1A1, D2HGDH, DEPP1, DGKD, DMAC1, DNAJC4, DOCK6, DPY30, DUSP4, DUSP5, EBF4, ECH1, EEF1A2,
EGFL7, EHD3, EIF3F, EIF3L, ENGASE, EPHX1, EPOR, F3, FAXDC2, FBLN2, FLT3LG, FTH1, FTL, FXYD5, FXYD6, GDPD5, GHDC, GLRX, GNG7, GPNMB, GPR146, GPR162, GPRASP1, GRAMD1A, GSDMB,
GSN, GSTM2, HCFC1R1, HDAC5, HLA-DPB1, HLA-DRA, HLX, HMOX1, HSPB1, HTRA1, ICA1, ID1, ID3, IGBP1, IGF2, IGFBP4, IL3RA, ING4, INKA1, ITGB4, JUNB, KCNN2, KCNN3, KIF17, LIMS2,
LMCD1, LMO2, LPAR6, LRP1, LRRC4B, LTBP4, MAN2C1, MAP1LC3A, MAP3K12, MFAP2, MGP, MIF4GD, MMP9, MTMR9LP, MTRNR2L1, MTRNR2L10, MTRNR2L11, MTRNR2L6, MYCN, MYO15B, N4BP2L1, NDRG1, NDRG2, NEIL1, NEK3,
NFKBIA, NHERF2, NOL3, NOP53, NOS3, NPC2, NPR1, NQO1, NR4A1, NRROS, OBSCN, OLFML2A, PCDH12, PCDHGC3, PDLIM1, PFDN5, PGPEP1, PKNOX2, PLAT, PLCD1, PLIN2, PRAF2, PRRT2, PTGDS, PTGIS,
PTGR1, PTP4A3, RAB33A, RACK1, RAMP2, RASSF4, RBP1, RND1, ROBO3, RP11-693N9.2, RPL15, RPL17-C18orf32, RPL23, RPL28, RPL31, RPL36A, RPL37, RPL37A, RPL9P8, RPP25, RPS11, RPS14, RPS27, RPS28, SCAMP5,
SCARF2, SDCBP2, SELE, SEMA7A, SERPING1, SEZ6L2, SHC2, SHF, SLC22A17, SLC27A1, SLC2A3, SLC41A3, SLC48A1, SMARCD3, SNAPIN, SNHG32, SOX18, SPEG, SPP1, SPRY4, ST8SIA4, SYNGR1, TAFAZZIN, TCEA2, TIMP1,
TMEM140, TMEM198B, TMEM273, TMEM54, TNFRSF14, TSC22D3, TSPAN11, TSPAN7, TTLL3, TXNIP, ULK1, UNC13A, UNC5B, VIPR1, VPS51, WBP1, WDR83OS, WSCD1, YJU2B, YPEL3, ZER1, ZNF581, ZNF785, ZNF853, ZNF862

Down-regulated or lower (250):
KBTBD11-OT1, KIF15, ITGA4, PTPRF, DEPDC1B, NCAPG, POLQ, SPC24, PTX3, GJA1, LAMP3, IL13RA1, HJURP, SPOCK1, TRAM2, EFEMP1, ARHGEF28, MCM10, UHRF1, CDCA8, ITGAV, TNC, CDH2, COL8A1, CCNB2,
TACC3, SEL1L, CDCA2, NT5E, AURKB, SAMD4A, DLGAP5, ARHGAP24, ADAM9, DKK1, PLOD2, IFIT1, BUB1B, GNG12, DEPDC1, PRSS23, EPHA2, PAWR, TNIK, IFIT3, HNRNPA2B1, ZNF117, CDC20, KIF23, FNDC3B,
NCAPD2, ZWILCH, SRSF1, PLK4, POGLUT3, ANXA3, LDLR, DPF3, IFI44L, ESPL1, KIF20A, IFI44, HTR1B, FANCI, SEPTIN11, TFRC, NUF2, PPP1R3B, MCTP1, KPNB1, PCNA, PRR11, NUSAP1, NTN4, IGF2BP3,
MYC, NCAPH, ADAMTS18, FEN1, OGFRL1, CXCL10, CTHRC1, ASF1B, PDP1, NCAPG2, TPM4, CENPF, ENC1, PLXNA2, RAD51AP1, CKAP2L, SHCBP1, DDX60L, RACGAP1, OAS3, CXCL11, F2RL1, RALGPS2, TINAGL1, KNL1,
CENPE, IL33R, PRC1, TMEM237, RRAS2, ODC1, ERO1A, SULT1B1, PTTG1, FRMD5, CEP55, TUSC3, GTSE1, SMS, DIPK2B, F2R, RSAD2, GALNT1, DIAPH3, CCN2, DCBLD1, CDCA7L, LMAN1, APLN, AURKA,
GLCE, MYBL2, PALM2AKAP2, MELK, SMC4, KIF20B, NABP1, UBE2C, SKA1, CENPA, BUB1, ARSB, PLK1, CIT, XAF1, MARCKS, KIF4A, RP11-619A10.1, IFI6, NRG1, NDC80, CTD-3074O7.11, SUSD1, GBP1, YPEL2,
PBK, KIFC1, AC009950.1, CLCN4, PLD1, ITGB1, ITGB3, HMMR, INHBA, OAS2, IRF7, TMEM217, LOXL2, MEMO1, TMEM87B, DNAJC3, FRMD6, EPSTI1, PIMREG, STAT1, PAICS, BMAL2, SACK1D, PXDN, CDK1,
SKA3, EPB41L3, SACS, DCBLD2, BMP2, TYMS, EMP1, CAVIN2, HELLS, ALCAM, VCL, CCNA2, ANLN, TPX2, ACTR3, LDHA, GDF7, KIF2C, AKAP12, USP18, ATP1B1, SLITRK4, MICAL2, TOP2A, CDCA5,
ASPM, CRIM1, PLK2, RP11-500M8.7, MARCHF4, SRSF3, ATP2A2, HELZ2, CAV1, MX1, RRM2, CTSK, ADGRG6, THBS1, GDF6, PVR, TROAP, COL5A2, IKBIP, SMURF2, IQGAP3, MAN2A1, ZWINT, C6orf62, MKI67,
TGFB2, GBE1, DSEL, ANGPT2, TRIP13, PEG10, BIRC5, CLDN11, CCNB1, GLIPR1, FOXM1, ARHGAP11A, ARSJ, KIF11, THSD4, RIPK2, CALD1, KIF18B, EDN1, UAP1, TK1, ADAM23, ITGB1P1, CXADR, TGFBR2

Gene list: Able Endotheliocytes Cultivated Electrospun GSE123045 4
Study: GSE123045
